LJP006 HEPG2 24H-QL-XII-47-10
Homo sapiens, Enrichr library LINCS L1000 Chem Pert

Set type: genes differentially expressed after treatment with a drug or compound
Resource: https://clue.io/

Up-regulated or higher (95):
- IRS2 (insulin receptor substrate 2)
- AKR1C2 (aldo-keto reductase family 1 member C2)
- ADM (adrenomedullin)
- BCL3 (BCL3 transcription coactivator)
- AKR1C3 (aldo-keto reductase family 1 member C3)
- JUNB (JunB proto-oncogene, AP-1 transcription factor subunit)
- TICAM1 (TIR domain containing adaptor molecule 1)
- ADRB2 (adrenoceptor beta 2)
- ANO1 (anoctamin 1)
- EGR1 (early growth response 1)
- CHI3L1 (chitinase 3 like 1)
- TENT5A (terminal nucleotidyltransferase 5A)
- HSPH1 (heat shock protein family H (Hsp110) member 1)
- CCL4 (C-C motif chemokine ligand 4)
- ME1 (malic enzyme 1)
- CHD1 (chromodomain helicase DNA binding protein 1)
- ITGBL1 (integrin subunit beta like 1)
- EGR2 (early growth response 2)
- GADD45B (growth arrest and DNA damage inducible beta)
- MAP1LC3B (microtubule associated protein 1 light chain 3 beta)
- HMOX1 (heme oxygenase 1)
- DUSP2 (dual specificity phosphatase 2)
- ID2 (inhibitor of DNA binding 2)
- DDIT3 (DNA damage inducible transcript 3)
- CEP350 (centrosomal protein 350)
- CXCL8 (C-X-C motif chemokine ligand 8)
- CDKN1C (cyclin dependent kinase inhibitor 1C)
- TUFT1 (tuftelin 1)
- TNPO1 (transportin 1)
- ZBTB38 (zinc finger and BTB domain containing 38)
- RLF (RLF zinc finger)
- TRA2A (transformer 2 alpha homolog)
- UBXN7 (UBX domain protein 7)
- KRT17 (keratin 17)
- CCNL1 (cyclin L1)
- PTX3 (pentraxin 3)
- PARP2 (poly(ADP-ribose) polymerase 2)
- SNX11 (sorting nexin 11)
- BTG2 (BTG anti-proliferation factor 2)
- TBP (TATA-box binding protein)
- KIF14 (kinesin family member 14)
- COBL (cordon-bleu WH2 repeat protein)
- CCL18 (C-C motif chemokine ligand 18)
- RELB (RELB proto-oncogene, NF-kB subunit)
- EDRF1 (erythroid differentiation regulatory factor 1)
- H2BC12 (H2B clustered histone 12)
- HSPA1A (heat shock protein family A (Hsp70) member 1A)
- RAD9A (RAD9 checkpoint clamp component A)
- RNMT (RNA guanine-7 methyltransferase)
- COL4A2 (collagen type IV alpha 2 chain)
- HSPA6 (heat shock protein family A (Hsp70) member 6)
- RIOK3 (RIO kinase 3)
- EGR3 (early growth response 3)
- RSRC2 (arginine and serine rich coiled-coil 2)
- GATA2 (GATA binding protein 2)
- CYP1B1 (cytochrome P450 family 1 subfamily B member 1)
- KHDC4 (KH domain containing 4, pre-mRNA splicing factor)
- PPM1D (protein phosphatase, Mg2+/Mn2+ dependent 1D)
- IL6ST (interleukin 6 cytokine family signal transducer)
- JADE2 (jade family PHD finger 2)
- UPF3B (UPF3B regulator of nonsense mediated mRNA decay)
- NFAT5 (nuclear factor of activated T cells 5)
- DNMBP (dynamin binding protein)
- MIR22HG (MIR22 host gene)
- NQO1 (NAD(P)H quinone dehydrogenase 1)
- AKR1C1 (aldo-keto reductase family 1 member C1)
- SLC7A11 (solute carrier family 7 member 11)
- SQSTM1 (sequestosome 1)
- KDM5A (lysine demethylase 5A)
- GEM (GTP binding protein overexpressed in skeletal muscle)
- KLF10 (KLF transcription factor 10)
- EFNB2 (ephrin B2)
- MT1M (metallothionein 1M)
- H2BC8 (H2B clustered histone 8)
- ABCG1 (ATP binding cassette subfamily G member 1)
- IER2 (immediate early response 2)
- TFF3 (trefoil factor 3)
- NPC1 (NPC intracellular cholesterol transporter 1)
- USP1 (ubiquitin specific peptidase 1)
- SRGN (serglycin)
- SOX9 (SRY-box transcription factor 9)
- LGALS8 (galectin 8)
- SLC43A3 (solute carrier family 43 member 3)
- ZNF91 (zinc finger protein 91)
- NFATC1 (nuclear factor of activated T cells 1)
- TXNIP (thioredoxin interacting protein)
- SRSF7 (serine and arginine rich splicing factor 7)
- NR4A1 (nuclear receptor subfamily 4 group A member 1)
- RRAGD (Ras related GTP binding D)
- SNHG32 (small nucleolar RNA host gene 32)
- SLC12A2 (solute carrier family 12 member 2)
- HNRNPH1 (heterogeneous nuclear ribonucleoprotein H1)
- TEX10 (testis expressed 10)
- FOSL1 (FOS like 1, AP-1 transcription factor subunit)
- TIPARP (TCDD inducible poly(ADP-ribose) polymerase)

Down-regulated or lower (83):
- ACTN1 (actinin alpha 1)
- ADK (adenosine kinase)
- AGT (angiotensinogen)
- ANXA4 (annexin A4)
- ARHGEF3 (Rho guanine nucleotide exchange factor 3)
- ASPH (aspartate beta-hydroxylase)
- ASS1 (argininosuccinate synthase 1)
- B3GNT1
- C1QBP (complement C1q binding protein)
- CADPS2 (calcium dependent secretion activator 2)
- CCND1 (cyclin D1)
- CCND2 (cyclin D2)
- CD93 (CD93 molecule)
- CEBPA (CCAAT enhancer binding protein alpha)
- CFB (complement factor B)
- CKAP4 (cytoskeleton associated protein 4)
- CKB (creatine kinase B)
- COL1A2 (collagen type I alpha 2 chain)
- CRABP2 (cellular retinoic acid binding protein 2)
- CTNND1 (catenin delta 1)
- CXCL12 (C-X-C motif chemokine ligand 12)
- CYB5A (cytochrome b5 type A)
- DAG1 (dystroglycan 1)
- DES (desmin)
- DHCR24 (24-dehydrocholesterol reductase)
- DKK3 (dickkopf Wnt signaling pathway inhibitor 3)
- DOCK4 (dedicator of cytokinesis 4)
- DPYSL2 (dihydropyrimidinase like 2)
- FST (follistatin)
- GAS1 (growth arrest specific 1)
- GINS1 (GINS complex subunit 1)
- GNAQ (G protein subunit alpha q)
- GREB1 (growth regulating estrogen receptor binding 1)
- GRWD1 (glutamate rich WD repeat containing 1)
- HMGA2 (high mobility group AT-hook 2)
- HNMT (histamine N-methyltransferase)
- HPGD (15-hydroxyprostaglandin dehydrogenase)
- IDH1 (isocitrate dehydrogenase (NADP(+)) 1)
- IFI44L (interferon induced protein 44 like)
- ISYNA1 (inositol-3-phosphate synthase 1)
- JAG1 (jagged canonical Notch ligand 1)
- KAZN (kazrin, periplakin interacting protein)
- KIAA0930 (KIAA0930)
- LAMB1 (laminin subunit beta 1)
- LPAR6 (lysophosphatidic acid receptor 6)
- LY6E (lymphocyte antigen 6 family member E)
- LYZ (lysozyme)
- MMD (monocyte to macrophage differentiation associated)
- MPZL2 (myelin protein zero like 2)
- MREG (melanoregulin)
- MXRA7 (matrix remodeling associated 7)
- NR2F1 (nuclear receptor subfamily 2 group F member 1)
- NRIP1 (nuclear receptor interacting protein 1)
- PCNA (proliferating cell nuclear antigen)
- PDZRN3 (PDZ domain containing ring finger 3)
- PEG3 (paternally expressed 3)
- PLAT (plasminogen activator, tissue type)
- PLS3 (plastin 3)
- PON2 (paraoxonase 2)
- PPFIBP1 (PPFIB scaffold protein 1)
- RELN (reelin)
- RNASE6 (ribonuclease A family member 6)
- RPIA (ribose 5-phosphate isomerase A)
- RRM2 (ribonucleotide reductase regulatory subunit M2)
- S100A7 (S100 calcium binding protein A7)
- S100A8 (S100 calcium binding protein A8)
- S100A9 (S100 calcium binding protein A9)
- SDC2 (syndecan 2)
- SERPINB2 (serpin family B member 2)
- SHB (SH2 domain containing adaptor protein B)
- SLC2A10 (solute carrier family 2 member 10)
- SOX4 (SRY-box transcription factor 4)
- SPARC (secreted protein acidic and cysteine rich)
- SPTSSA (serine palmitoyltransferase small subunit A)
- STUB1 (STIP1 homology and U-box containing protein 1)
- TBC1D9 (TBC1 domain family member 9)
- TLE1 (TLE family member 1, transcriptional corepressor)
- TSPAN4 (tetraspanin 4)
- TUBA1A (tubulin alpha 1a)
- TUBB (tubulin beta class I)
- UBE3C (ubiquitin protein ligase E3C)
- VCAN (versican)
- WWTR1 (WW domain containing transcription regulator 1)
